# BRD-K61033289_15-Deoxy-?12,14-prostaglandin J2_HA1E_6.0_h_10.0_um

Organism: Homo sapiens
Source: Harmonizome dataset LINCS L1000 CMAP Signatures of Differentially Expressed Genes for Small Molecules
Set type: small molecule perturbation
Association: gene-small molecule associations by differential expression of gene following small molecule perturbation
Measurement: gene expression by L1000 assay

Increased expression (73):
1060P11.3, ABHD4, AKR1B10, AKR1C1, AKR1C2, AKR1C3, ALDH2, ALDH3A1, AMIGO2, ASNS, ATP11B, ATP1B1, BAG3, CD55, CHI3L1, CHI3L2, CXCL10, DDIT3, DDIT4, DEPP1, DNAJB1, ELOVL5, FTH1, G6PD, GADD45A,
GAL, GCLC, GCLM, GLUL, HMOX1, HSP90AB1, HSPA1A, HSPA4L, HSPA6, HSPA8, HSPH1, IDO1, IER5, IFRD1, IGFBP2, KCNJ2, KLHL21, LGALS8, ME1, MLLT11, MTHFD2, NES, NIBAN1, NPC1, NQO1,
NUPR1, P4HB, PIR, PMAIP1, PPARD, RIOK3, SAT1, SCGB2A2, SERPINH1, SLC1A3, SLC3A2, SLC7A11, SPP1, SQSTM1, STC2, TKT, TRIB3, TSC22D3, TXNIP, TXNRD1, UCHL1, VEGFA, WARS1

Decreased expression (49):
CCND1, ZCCHC24, IRS2, ELF1, TP53I3, DDB2, APOLD1, NR2F6, HOXA10, KRT8, LAMP5, CYBA, COL14A1, IGFBP4, SKAP2, CCNF, ATF5, CBX3, FBLN1, GREM1, PRSS3, TFAP2A, OLFM4, CAST, SCAND1,
ADD3, PAN2, THAP11, MAF, DPYSL2, MFAP5, CYTH1, IGF1, RPS11, HOXA5, VCAN, ALDOB, ACACB, TGFBR2, NFIB, CPA3, THBS1, ZFPM2, AREG, THY1, LXN, LOXL1, SOX4, ALDH1A3
